TOFACITINIB
Homo sapiens, PTMsigDB

Category: sites that change under a drug in P100 assays

Proteins with sites that go up (55):
- MTFR1 (mitochondrial fission regulator 1): S119 up
- MAP3K11 (mitogen-activated protein kinase kinase kinase 11): S524 up
- SORBS1 (sorbin and SH3 domain containing 1): S804 up
- ALYREF (Aly/REF export factor): S8 up
- TRIO (trio Rho guanine nucleotide exchange factor): S1785 up
- ALS2 (alsin Rho guanine nucleotide exchange factor ALS2): S1335 up
- ZNF638 (zinc finger protein 638): T1851 up
- SON (SON DNA and RNA binding protein): S2013 up
- ACAP2 (ArfGAP with coiled-coil, ankyrin repeat and PH domains 2): S521 up
- RBBP7 (RB binding protein 7, chromatin remodeling factor): S3 up
- SLBP (stem-loop histone mRNA binding protein): T171 up
- ZNF740 (zinc finger protein 740): S44 up
- PLEKHA5 (pleckstrin homology domain containing A5): S855 up
- PHF8 (PHD finger protein 8): S1021 up
- CDK17 (cyclin dependent kinase 17): S180 up
- PTGES3 (prostaglandin E synthase 3): S113 up
- EIF4G1 (eukaryotic translation initiation factor 4 gamma 1): S1187 up
- BCLAF1 (BCL2 associated transcription factor 1): S648 up
- SIK2 (salt inducible kinase 2): T484 up
- PML (PML nuclear body scaffold): S505 up
- XRN2 (5'-3' exoribonuclease 2): S678 up
- KHSRP (KH-type splicing regulatory protein): S274 up
- MARCKSL1 (MARCKS like 1): S36 up
- RPS3 (ribosomal protein S3): T220 up
- HEXIM2 (HEXIM P-TEFb complex subunit 2): S53 up
- AFAP1L1 (actin filament associated protein 1 like 1): S745 up
- MARK3 (microtubule affinity regulating kinase 3): S419 up
- CRACDL (CRACD like): T837 up
- TAGLN2 (transgelin 2): S163 up
- TP53BP1 (tumor protein p53 binding protein 1): S500 up
- C11orf58 (chromosome 11 open reading frame 58): S17 up
- SRSF4 (serine and arginine rich splicing factor 4): S448 up
- KLC2 (kinesin light chain 2): S610 up
- PLEC (plectin): T3785 up
- NEFM (neurofilament medium chain): S680 up
- TJP2 (tight junction protein 2): S702 up
- CCS (copper chaperone for superoxide dismutase): S267 up
- C9orf78 (chromosome 9 open reading frame 78): T253 up
- PPIG (peptidylprolyl isomerase G): S356 up
- RSL1D1 (ribosomal L1 domain containing 1): S361 up
- ACIN1 (apoptotic chromatin condensation inducer 1): S561 up
- CTNNB1 (catenin beta 1): S552 up
- APIP (APAF1 interacting protein): S87 up
- LIN54 (lin-54 DREAM MuvB core complex component): S310 up
- ARHGAP23 (Rho GTPase activating protein 23): S423 up
- CDC25B (cell division cycle 25B): S321 up
- AJUBA (ajuba LIM protein): S263 up
- RAI1 (retinoic acid induced 1): S1164 up
- DSG2 (desmoglein 2): S680 up
- OSTF1 (osteoclast stimulating factor 1): S213 up
- SMARCA5 (SNF2 related chromatin remodeling ATPase 5): S116 up
- PSMC1 (proteasome 26S subunit, ATPase 1): T53 up
- SPTBN1 (spectrin beta, non-erythrocytic 1): S2169 up
- MPRIP (myosin phosphatase Rho interacting protein): T542 up; S269 up
- NUP107 (nucleoporin 107): S86 up

Proteins with sites that go down (56):
- ADAR (adenosine deaminase RNA specific): S825 down
- AFF4 (ALF transcription elongation factor 4): S814 down
- AHNAK (AHNAK nucleoprotein): S177 down
- AKAP12 (A-kinase anchoring protein 12): S514 down
- ANP32A (acidic nuclear phosphoprotein 32 family member A): S17 down
- ARHGEF16 (Rho guanine nucleotide exchange factor 16): S6 down
- ASAP3 (ArfGAP with SH3 domain, ankyrin repeat and PH domain 3): S286 down
- BIN1 (bridging integrator 1): S331 down
- CCDC137 (coiled-coil domain containing 137): S19 down
- CEP131 (centrosomal protein 131): S78 down
- CEP170 (centrosomal protein 170): S359 down
- CFL1 (cofilin 1): S3 down
- CFL2 (cofilin 2): S3 down
- CHAF1A (chromatin assembly factor 1 subunit A): T259 down
- CLASP1 (cytoplasmic linker associated protein 1): S1196 down
- CLASP2 (cytoplasmic linker associated protein 2): S596 down
- CTR9 (CTR9 component of Paf1/RNA polymerase II complex): S970 down
- DNM1 (dynamin 1): S774 down
- DNMT1 (DNA methyltransferase 1): S1105 down
- EDC3 (enhancer of mRNA decapping 3): S161 down
- EHMT2 (euchromatic histone lysine methyltransferase 2): S197 down
- EIF4B (eukaryotic translation initiation factor 4B): S422 down
- EPB41L2 (erythrocyte membrane protein band 4.1 like 2): S598 down
- GLYR1 (glyoxylate reductase 1 homolog): S130 down
- HDGFL2 (HDGF like 2): S652 down; S454 down
- HNRNPM (heterogeneous nuclear ribonucleoprotein M): S575 down
- KIF20A (kinesin family member 20A): S878 down
- LARP1 (La ribonucleoprotein 1, translational regulator): S774 down
- LMNA (lamin A/C): S22 down
- MACF1 (microtubule actin crosslinking factor 1): S1367 down
- MAP1B (microtubule associated protein 1B): T1949 down
- MAP4 (microtubule associated protein 4): S941 down
- MKI67 (marker of proliferation Ki-67): S357 down
- MLLT1 (MLLT1 super elongation complex subunit): S475 down
- MYBBP1A (MYB binding protein 1a): S1290 down
- NDRG1 (N-myc downstream regulated 1): S330 down
- NES (nestin): T315 down
- NOL7 (nucleolar protein 7): S133 down
- NOLC1 (nucleolar and coiled-body phosphoprotein 1): S508 down; S538 down
- NONO (non-POU domain containing octamer binding): T15 down
- ORC2 (origin recognition complex subunit 2): T226 down
- PNN (pinin, desmosome associated protein): S66 down
- PPP1R13L (protein phosphatase 1 regulatory subunit 13 like): S395 down
- PUM1 (pumilio RNA binding family member 1): S209 down
- REXO4 (RNA exonuclease 4): S15 down
- RPRD1B (regulation of nuclear pre-mRNA domain containing 1B): S134 down
- RTKN (rhotekin): S106 down
- SIN3A (SIN3 transcription regulator family member A): S860 down
- SRRM1 (serine and arginine repetitive matrix 1): S450 down; S874 down
- SRSF11 (serine and arginine rich splicing factor 11): S449 down
- TANC1 (tetratricopeptide repeat, ankyrin repeat and coiled-coil containing 1): S67 down
- USP47 (ubiquitin specific peptidase 47): S1353 down
- WAC (WW domain containing adaptor with coiled-coil): S64 down
- ZC3H13 (zinc finger CCCH-type containing 13): S1208 down
- ZRSR2 (zinc finger CCCH-type, RNA binding motif and serine/arginine rich 2): S384 down
- ZYX (zyxin): S267 down

Proteins with sites that go both ways (1):
- SRRM2 (serine/arginine repetitive matrix 2): S924 down; S2071 up
